# Gefitinib_NCI-H661

Organism: Homo sapiens
Source: Harmonizome dataset Tahoe Therapeutics Tahoe 100M Perturbation Atlas
Set type: drug perturbation
Association: gene-drug perturbation associations by differential expression of gene following drug perturbation
Measurement: gene expression by RNA-seq

Gefitinib perturbation in NCI-H661 cell line (Tahoe Therapeutics)

Increased expression (100):
- SPAG9 (sperm associated antigen 9)
- COL11A1 (collagen type XI alpha 1 chain)
- PHIP (PHIP subunit of CUL4-Ring ligase complex)
- CDH6 (cadherin 6)
- NTM (neurotrimin)
- LDHA (lactate dehydrogenase A)
- CTNNA2 (catenin alpha 2)
- FBXO11 (F-box protein 11)
- KDM3A (lysine demethylase 3A)
- EEF2 (eukaryotic translation elongation factor 2)
- FAM171B (family with sequence similarity 171 member B)
- KMT2C (lysine methyltransferase 2C)
- PCDH9 (protocadherin 9)
- SF3B1 (splicing factor 3b subunit 1)
- PDE4D (phosphodiesterase 4D)
- MKLN1 (muskelin 1)
- PRRC2C (proline rich coiled-coil 2C)
- WDR43 (WD repeat domain 43)
- USP9X (ubiquitin specific peptidase 9 X-linked)
- YWHAE (tyrosine 3-monooxygenase/tryptophan 5-monooxygenase activation protein epsilon)
- ENAH (ENAH actin regulator)
- ZFPM2 (zinc finger protein, FOG family member 2)
- POLR2A (RNA polymerase II subunit A)
- MTF2 (metal response element binding transcription factor 2)
- ZC3HAV1 (zinc finger CCCH-type containing, antiviral 1)
- NCAM2 (neural cell adhesion molecule 2)
- PUM2 (pumilio RNA binding family member 2)
- APLP2 (amyloid beta precursor like protein 2)
- BRD2 (bromodomain containing 2)
- LUC7L3 (LUC7 like 3 pre-mRNA splicing factor)
- THBS1 (thrombospondin 1)
- ADGRV1 (adhesion G protein-coupled receptor V1)
- SBNO1 (strawberry notch homolog 1)
- USP34 (ubiquitin specific peptidase 34)
- RAB30 (RAB30, member RAS oncogene family)
- ARHGAP12 (Rho GTPase activating protein 12)
- TMBIM6 (transmembrane BAX inhibitor motif containing 6)
- ITSN2 (intersectin 2)
- PLS3 (plastin 3)
- HS3ST5 (heparan sulfate-glucosamine 3-sulfotransferase 5)
- GAB2 (GRB2 associated binding protein 2)
- CDH10 (cadherin 10)
- CITED2 (Cbp/p300 interacting transactivator with ED-rich tail 2)
- SUPT5H (SPT5 homolog, DSIF elongation factor subunit)
- LHFPL6 (LHFPL tetraspan subfamily member 6)
- FUBP1 (far upstream element binding protein 1)
- AKT3 (AKT serine/threonine kinase 3)
- PAXBP1 (PAX3 and PAX7 binding protein 1)
- ZFAND3 (zinc finger AN1-type containing 3)
- PARD3B (par-3 family cell polarity regulator beta)
- HNRNPDL (heterogeneous nuclear ribonucleoprotein D like)
- ORC4 (origin recognition complex subunit 4)
- IFIH1 (interferon induced with helicase C domain 1)
- RPS6KC1 (ribosomal protein S6 kinase C1)
- EPB41L2 (erythrocyte membrane protein band 4.1 like 2)
- MEMO1 (mediator of cell motility 1)
- MAP1B (microtubule associated protein 1B)
- PPP3CA (protein phosphatase 3 catalytic subunit alpha)
- CDH4 (cadherin 4)
- RBMS3 (RNA binding motif single stranded interacting protein 3)
- CSMD3 (CUB and Sushi multiple domains 3)
- SEMA3E (semaphorin 3E)
- KPNB1 (karyopherin subunit beta 1)
- POU2F1 (POU class 2 homeobox 1)
- RIGI (RNA sensor RIG-I)
- KLF10 (KLF transcription factor 10)
- FOXG1 (forkhead box G1)
- PNISR (PNN interacting serine and arginine rich protein)
- SOX5 (SRY-box transcription factor 5)
- ABI2 (abl interactor 2)
- TOX (thymocyte selection associated high mobility group box)
- GANAB (glucosidase II alpha subunit)
- PRP4K (pre-mRNA processing factor kinase PRP4K)
- TPD52 (tumor protein D52)
- CDH19 (cadherin 19)
- BAZ1A (bromodomain adjacent to zinc finger domain 1A)
- PDS5A (PDS5 cohesin associated factor A)
- LPIN2 (lipin 2)
- KAT6A (lysine acetyltransferase 6A)
- EP300 (EP300 lysine acetyltransferase)
- DYNC1H1 (dynein cytoplasmic 1 heavy chain 1)
- UBR5 (ubiquitin protein ligase E3 component n-recognin 5)
- EMP1 (epithelial membrane protein 1)
- ADAM9 (ADAM metallopeptidase domain 9)
- AKAP12 (A-kinase anchoring protein 12)
- HELZ (helicase with zinc finger)
- VMP1 (vacuole membrane protein 1)
- ANXA1 (annexin A1)
- ITGAV (integrin subunit alpha V)
- SAMD4A (sterile alpha motif domain containing 4A)
- PDS5B (PDS5 cohesin associated factor B)
- OSBPL8 (oxysterol binding protein like 8)
- FUS (FUS DNA/RNA binding protein)
- PTK2 (protein tyrosine kinase 2)
- EGLN1 (egl-9 family hypoxia inducible factor 1)
- WNK1 (WNK lysine deficient protein kinase 1)
- GLG1 (golgi glycoprotein 1)
- GULP1 (GULP PTB domain containing engulfment adaptor 1)
- HIVEP2 (HIVEP zinc finger 2)
- BIRC6 (baculoviral IAP repeat containing 6)

Decreased expression (100):
RPS6, RPS2, VIM, HSPA5, HSPD1, RPS8, NUCKS1, POTEF, HSP90AA1, SNX6, H1-4, SFRP4, MKI67, TSC22D2, RAD51B, RPS16, ALDH1A1, RHEB, PTMA, TMSB4X, RPLP1, PRTG, OGA, EIF5B, RPL6,
FNDC3B, SMC4, HMGB2, RPS12, TMSB10, NDFIP1, CENPF, RPL37, NALF1, MAP4, MARCKS, DSTN, CLTC, COL5A2, RALGAPA1, DPYD, PROS1, PALLD, RPL38, ADNP, RBM25, SLC25A5, YWHAZ, STAG2, GPC3,
RPL4, EZH2, NUSAP1, ROCK2, TPX2, HNRNPU, HNRNPM, MIS18BP1, PIAS1, NCOR1, FUT8, PSMA7, KIF4A, RPS25, RPS10, PDCD5, RPLP2, EIF4G1, HDAC2, YWHAB, SRSF11, ERO1A, IGF1R, PRKAG2, CBX3,
ARID4B, H1-5, RPS21, NPM1, CELF2, UBE2D3, RAB3GAP1, ARPC2, RPL9, GPATCH8, ANXA5, PRKDC, RPL7, ATP1B3, RPL12, NPAS3, HDAC9, TRIP12, CCNY, TFRC, RAI1, TEX11, LDHB, PABPN1, MEIS2
